# Oxaprozin_SW 1271

Organism: Homo sapiens
Source: Harmonizome dataset Tahoe Therapeutics Tahoe 100M Perturbation Atlas
Set type: drug perturbation
Association: gene-drug perturbation associations by differential expression of gene following drug perturbation
Measurement: gene expression by RNA-seq

Oxaprozin perturbation in SW 1271 cell line (Tahoe Therapeutics)

Increased expression (100):
IGFBP3, GFPT1, NDRG1, NGLY1, FBXO11, PDPK1, INSIG1, RPL12, SERPINE1, FAM13A, KMT2E, SEC62, SRP54, SEPTIN2, PPIL4, ADM, RAB7A, DCAF7, KLF6, NPTN, DTNA, ATF4, RUFY2, TMEM51, SELENOF,
GPC6, DNM1L, UBXN4, BZW1, DDIT4, ORC3, ZCCHC7, EEF1D, MAP3K2, MTDH, ERRFI1, RND3, NT5C3A, CHCHD3, RAI1, HILPDA, WASHC4, CEP70, UHMK1, COPB1, KDM1A, SOCS5, ARL5B, BTG1, UBA6,
SDK1, RPL11, SMAD2, CASP8, RC3H1, SMURF1, HMGCS1, UPF2, ANKMY2, CHD7, ARHGAP21, IPO5, AFF4, PATL1, SLF1, MAN2A1, RPL7, RNF19A, TPP2, HSPH1, AGO2, CDK13, SEC63, UQCC1, UBE2B,
RRAS2, TOB2, CTDSPL2, RBPJ, ANKRD27, LOC102724023, USP1, SLC35E3, SGPP1, PROS1, SUPT3H, DDX60, PTPN11, KCNQ5, RSBN1, BCAP29, AAMDC, GNAI3, IRF2BP2, ATP6V1D, ACTG1, AK2, CBFB, MYNN, SMARCA1

Decreased expression (100):
GAPDH, CD44, PKM, BIRC3, UBC, HSP90AA1, ENO1, HNRNPC, RBM39, HIVEP2, AHNAK, HNRNPA2B1, CRIM1, TMSB10, DYNC1H1, ANKRD28, HSP90AB1, DST, DSCAM, CALU, ZBTB20, RPS27A, LRRFIP1, SMAD3, MCL1,
NPM1, TBC1D8, OSMR, AKAP13, TUBB4B, MBD5, PABPC1, NUCKS1, XRN2, PTMA, EEF2, YBX3, APLP2, ARB2A, FUS, USP22, CREBRF, IPO7, RALY, CALR, PRRC2B, POLR2A, RPL27A, TOP1, MYH9,
ERBIN, ATXN1, FNDC3B, DDX5, TOP2A, MKLN1, NAMPT, POTEF, GOLGB1, SPTAN1, DEK, EIF4G3, RPS13, TPX2, ZNF292, DYNC2H1, ATG7, AGAP1, CTNNB1, ZSWIM6, EIF4A1, UBR5, RPL23, IMMP2L, LOC112694756,
ABL1, ERC2, MED13L, ADAM10, XRCC5, PTPN1, PRELID2, AKAP9, CENPF, MPRIP, VMP1, TAOK3, GLS2, VIM, RIOK3, PNRC1, AP2B1, UBR4, NT5E, DNAJC5, EFNA5, PRKDC, ZC3H12B, ANKRD11, NAP1L1
